Gene list: ESCO1
Organism: Homo sapiens
Source: Harmonizome dataset CM4AI KOLF21J CRISPRi Gene Perturbation Atlas
Set type: gene perturbation
Association: gene-gene perturbation associations by differential expression of gene A following perturbation of gene B
Measurement: gene expression by RNA-seq
establishment of sister chromatid cohesion N-acetyltransferase 1. ESCO1 belongs to a conserved family of acetyltransferases involved in sister chromatid cohesion (Hou and Zou, 2005 [PubMed 15958495]).[supplied by OMIM, Mar 2008] (NCBI Entrez Gene Database, 114799)

Increased expression (223):
PNMA5, PCDHGA2, YIPF7, GNRHR, ACSM5, OC90, CARD18, GPR33, USP26, CMTM5, STMN4, IGFL2, APOBEC3H, RNASE11, SH2D7, REELD1, TMEM255A, GBX2, SERPINB3, SDSL, PLA2G10, LKAAEAR1, PIK3R6, SIGLEC1, SFTPD,
GJA10, FAM9C, TRPV2, ADGB, TMPRSS3, OLIG3, TNIP3, MYOM3, SULT6B1, C3orf22, LGALS9, MRC1, HMX1, CRYGC, MISP, HTRA4, PHF24, ANGPTL8, IL18R1, MEIKIN, SLC28A3, TRPC5OS, PNLDC1, PLXNB3, CXorf65,
GPR83, TAS2R3, FRK, COX7A1, STARD6, PCDHA2, TLE6, PCDHB13, PTGDR2, NXPE1, CHRD, THPO, EXOC3L4, ARHGAP1, INSRR, EEF2K, NPIPB9, SOX1, MYBPHL, EGFLAM, OSR2, ZNF705A, HES3, HES7, TM4SF5,
SLC22A8, THAP3, TRIM10, SCGB3A1, MS4A3, FUCA1, ANKRD13A, CPXCR1, SLC26A7, OR52H1, COLEC10, ZNF503, PGC, HRG, ITGBL1, KCNF1, H4C4, PSKH2, CIMAP1D, PCDHGA4, WNT7B, SERPINA5, TBC1D3L, C11orf16, ADAM7,
KLHL6, GRK1, S100A14, ADORA3, TSLP, CRYBB2, NOX1, CYP2A6, EGR2, CYP24A1, NKX6-2, C1orf105, ADAMTSL4-AS2, TEX50, SERPINB2, EVI2A, GOLGA8M, EIF4E1B, NKX6-1, OR13G1, TMDD1, SAMD5, C17orf114, PTPN22, GADD45B,
MAGED4B, NTN5, PENK, CST7, ZFP57, PRSS55, GARIN1A, DMBT1, C3orf49, ACKR2, EPX, LST1, ACTR3C, MMP3, CCDC190, LRRC74A, BNIP5, RTL9, TGM1, TGM3, R3HDML, PLAAT2, DEFB131B, GBA3, TP53AIP1,
VAX2, PCDHGB5, IL17REL, POU6F1, MEIOSIN, LRRC32, MYOD1, MYF6, DYTN, CFAP276, EXTL1, SELENOV, LRFN5, SLC25A3, LZTFL1, EEF1E1, C9orf72, BRPF1, BTBD18, TLR2, RPL32, SRSF2, EEIG1, CXCL14, MLANA,
RBM24, ZNF385A, TTC22, BTBD8, KCTD5, CLIP3, DENND4B, MMP26, INTS8, MLLT1, RBM46, CASP3, PIN4, GALNT15, MPP1, CRYBG1, CEP63, WDR7, BCL2L2, MARK2, CLP1, PCDH11X, CENPS, TPM2, CCNI,
WDR70, MDK, DNAH6, TIMM13, ZIM3, UPK2, NMB, EED, CAAP1, ROBO2, INTU, PDHB, ADGRL2, SPSB3, TMEM230, RIMOC1, PCDH7, KREMEN2, PRMT8, SDE2, NFATC2, TPRKB, RBM8A

Decreased expression (95):
- SYNPR (synaptoporin)
- PCSK1 (proprotein convertase subtilisin/kexin type 1)
- CUBN (cubilin)
- RTL5 (retrotransposon Gag like 5)
- LYNX1 (Ly6/neurotoxin 1)
- FGFR3 (fibroblast growth factor receptor 3)
- PTGER2 (prostaglandin E receptor 2)
- FGF4 (fibroblast growth factor 4)
- RNASE1 (ribonuclease A family member 1, pancreatic)
- ANPEP (alanyl aminopeptidase, membrane)
- AGPAT4 (1-acylglycerol-3-phosphate O-acyltransferase 4)
- CLCNKB (chloride voltage-gated channel Kb)
- LY6G5C (lymphocyte antigen 6 family member G5C)
- FOXP3 (forkhead box P3)
- PRAP1 (proline rich acidic protein 1)
- RERGL (RERG like)
- SLC22A13 (solute carrier family 22 member 13)
- NME8 (NME/NM23 family member 8)
- DNAI7 (dynein axonemal intermediate chain 7)
- SPRR2F (small proline rich protein 2F)
- LOC124900192 (uncharacterized LOC124900192)
- KCND3 (potassium voltage-gated channel subfamily D member 3)
- HTR3E (5-hydroxytryptamine receptor 3E)
- LTB (lymphotoxin beta)
- MMD2 (monocyte to macrophage differentiation associated 2)
- FCGR2A (Fc gamma receptor IIa)
- LOC390937
- GJA9 (gap junction protein alpha 9)
- UPK3A (uroplakin 3A)
- ADAMTS9 (ADAM metallopeptidase with thrombospondin type 1 motif 9)
- SLC16A11 (solute carrier family 16 member 11)
- MT1M (metallothionein 1M)
- NGFR (nerve growth factor receptor)
- UPK1B (uroplakin 1B)
- TMEM132D (transmembrane protein 132D)
- LRRC4C (leucine rich repeat containing 4C)
- DRC1 (dynein regulatory complex subunit 1)
- STAB1 (stabilin 1)
- CDH22 (cadherin 22)
- CERS3 (ceramide synthase 3)
- CFAP44 (cilia and flagella associated protein 44)
- EBF1 (EBF transcription factor 1)
- ENO3 (enolase 3)
- WDR1 (WD repeat domain 1)
- COPB2 (coat protein complex I subunit beta 2)
- H3C12 (H3 clustered histone 12)
- RCN3 (reticulocalbin 3)
- TNNI3K (TNNI3 interacting kinase)
- FZD9 (frizzled class receptor 9)
- ELL3 (elongation factor for RNA polymerase II 3)
- ESCO1 (establishment of sister chromatid cohesion N-acetyltransferase 1)
- DAB2 (DAB adaptor protein 2)
- PTGIS (prostaglandin I2 synthase)
- PRKAG1 (protein kinase AMP-activated non-catalytic subunit gamma 1)
- HIF1A (hypoxia inducible factor 1 subunit alpha)
- SMIM1 (small integral membrane protein 1 (Vel blood group))
- ELL (elongation factor for RNA polymerase II)
- TMSB15C (thymosin beta 15C)
- ASF1A (anti-silencing function 1A histone chaperone)
- KNL1 (kinetochore scaffold 1)
- TSPAN14 (tetraspanin 14)
- SMARCAL1 (SNF2 related chromatin remodeling annealing helicase 1)
- ESRRG (estrogen related receptor gamma)
- ST6GAL1 (ST6 beta-galactoside alpha-2,6-sialyltransferase 1)
- UBAP1L (ubiquitin associated protein 1 like)
- MARCHF9 (membrane associated ring-CH-type finger 9)
- HAVCR2 (hepatitis A virus cellular receptor 2)
- YIPF2 (Yip1 domain family member 2)
- GON4L (gon-4 like)
- IFNAR2 (interferon alpha and beta receptor subunit 2)
- SLC15A3 (solute carrier family 15 member 3)
- STARD5 (StAR related lipid transfer domain containing 5)
- LRRC14 (leucine rich repeat containing 14)
- RASAL2 (RAS protein activator like 2)
- ESRP1 (epithelial splicing regulatory protein 1)
- FRAS1 (Fraser extracellular matrix complex subunit 1)
- HTR7 (5-hydroxytryptamine receptor 7)
- SYNGR3 (synaptogyrin 3)
- ADCY6 (adenylate cyclase 6)
- GBA1 (glucosylceramidase beta 1)
- NUDT17 (nudix hydrolase 17)
- GAS2L1 (growth arrest specific 2 like 1)
- KAT2A (lysine acetyltransferase 2A)
- ZIC3 (Zic family zinc finger 3)
- ARHGAP39 (Rho GTPase activating protein 39)
- CNBP (CCHC-type zinc finger nucleic acid binding protein)
- ZFYVE1 (zinc finger FYVE-type containing 1)
- NUP62 (nucleoporin 62)
- TSLIG3C (tRNA splicing ligase complex subunit 3C)
- INAFM1 (InaF motif containing 1)
- FAM91A1 (family with sequence similarity 91 member A1)
- TULP1 (TUB like protein 1)
- CAMK2D (calcium/calmodulin dependent protein kinase II delta)
- ATP9B (ATPase phospholipid transporting 9B)
- NOCT (nocturnin)
